Organism: Mus musculus
Source: Enrichr library TF-LOF Expression from GEO
Set type: genes differentially expressed after knockdown, knockout, mutation or overexpression of the named gene
Resource: http://www.ncbi.nlm.nih.gov/geo/

Up-regulated or higher (706):
1700020L24Rik, Aaas, Abhd14b, Abhd2, Abi3, Abi3bp, Acap1, Acot1, Acsf3, Acta1, Actr3, Adamtsl5, Adgre1, Adpgk, Adra2a, Adrm1, Adss1, Afg3l1, Agps, Ahnak, AI316807, Aif1, Akap1, Akr7a5, Alas1,
Aldh3a2, Aldh3b1, Alox5ap, Amd2, Ankrd37, Anxa11, Anxa2, Anxa3, Anxa5, Anxa6, Ap5b1, Apobec1, Apoc1, Aqp1, Arap3, Arhgap12, Arhgap15, Arhgap29, Arhgap4, Arhgap9, Arhgdig, Arhgef39, Arhgef4, Arhgef6, Arl11,
Arl3, Armcx5, Arpc1b, Arsa, Arsb, Asah1, Ascc2, Asl, Aspg, Aspscr1, Atg9b, Atp1b3, Atp6v1h, B2m, B3GNT1, B3gnt8, Bahd1, Baz1a, Bbx, BC028528, BC030476, BC117090, Bhlhe40, Blcap, Bltp3b,
Brca2, Brwd1, Bst2, C1qb, C1qc, C2, C3, Cadm1, Camk1, Camp, Cant1, Carnmt1, Casp1, Casp8, Cbfb, Ccdc88a, Ccl12, Ccl4, Ccl9, Ccng1, Ccr5, Cct3, Cct8, Cd180, Cd247,
Cd28, Cd44, Cd52, Cd53, Cd63, Cd68, Cd74, Cd82, Cd83, Cd84, Cd93, Cdc37l1, Cdc42ep5, Cdc73, Cdk20, Cdkn2b, Cdv3, Cebpe, Celf2, Celsr2, Cenpa, Cenpl, Cerk, Cert1, Ces2g,
Cfp, Chd1l, Chi3l1, Ciart, Cish, Cklf, Cldn12, Cldn15, Clec4a3, Clec4b1, Clec4n, Clec7a, Clip1, Cln3, Col7a1, Coro1a, Cotl1, Cpa3, Crip2, Cryzl1, Csf2rb2, Csf3r, Cst3, Csta2, Csta3,
Cstdc4, Ctps1, Ctsa, Ctsc, Ctse, Ctsg, Ctsh, Ctss, Cxcr4, Cyba, Cyp4f18, Cyria, Cysltr1, Cytip, Dab2, Dbi, Ddc, Ddx18, Ddx3y, Ddx6, Dennd1c, Dgat1, Dgat2, Dhrs7, Dhx15,
Dhx36, Dicer1, Dis3, Dnai4, Dok3, Dpep2, Dram1, Ear10, Ear12, Ear4, Ear6, Ears2, Ednrb, Eeig1, Efcab14, Efnb1, Lbp, Eif3g, Eif4e2, Eif4e3, Elane, Ell, Elmo1, Elovl5, Emb,
Emc7, Emp1, Epb41l3, Ephx1, Epm2aip1, Eprs1, Ercc5, Erp29, Esam, Esd, Etf1, Ethe1, Etv4, Evi2a, F10, F13a1, F2r, F2rl3, Fam184b, Fam98a, Fblim1, Fbxo2, Fcer1g, Fcgr1, Fcgr2b,
Fcgr3, Fcgr4, Fcgrt, Fcho1, Fcnb, Ffar2, Fgd2, Fgf17, Flcn, Flot2, Flt1, Fmr1nb, Fn3k, Foxj3, Fundc1, Fxyd5, Gapt, Gapvd1, Gars1, Gata1, Gatc, Gbp2, Gbx2, Gcnt2, Ggt5,
Ginm1, Gkn1, Glb1, Glrx, Gm2a, Gm57858, Gm5796, Gmfg, Gna14, Gnai2, Gnaz, Got1l1, Gpnmb, Gpr141, Gpr146, Gpr183, Gpt2, Gpx3, Gpx8, Grb10, Grb2, Grn, Gsdmd, Gsdme, Gtf2h1,
Gtf3c2, Gtpbp1, Gtpbp4, Gucy1a1, Gusb, Gzmm, H1f0, H2-Ab1, H2ax, H2bc3, H4c18, Hbs1l, Hcst, Hdac7, Hdc, Hhex, Hic2, Hipk2, Hk3, Hp, Hpgds, Hsd11b1, Hspa1a, Hspa9, Huwe1,
Hvcn1, Hyou1, Iars1, Id2, Ifi27, Ifi27l2a, Ifitm1, Ifitm2, Ifitm3, Ifitm6, Ifngr1, Ift140, Igf1, Igf2bp3, Igfbp4, Ikzf1, Il13ra1, Il15, Il1r2, Il7r, Inpp5a, Ints14, Ipo5, Irag1, Irag2,
Irak3, Irf1, Itga2b, Itgb7, Itm2b, Ivns1abp, Kansl2, Kcnab2, Kcnk13, Kcnq1, Kctd12, Kctd6, Kif23, Klc4, Klf5, Klf6, Klhl15, Klhl26, Klre1, Kyat1, Lamp2, Lamtor4, Lasp1, Lbh, Lcn2,
Leo1, Lgals1, Lgals3, Lgals3bp, Lgalsl, Lig3, Limd2, Litaf, Lpcat3, Lpl, Lpxn, Lrp4, Lrpprc, Lst1, Ltb4r1, Ltf, Ly6a, Ly6c1, Ly6e, Ly86, Lyz1, Lyz2, Mad2l1, Maged1, Maged2,
Man2b1, Mapk13, Mapkap1, Marcks, Marcksl1, Masp2, Mau2, Mbnl1, Mboat1, Mcee, Mcoln1, Mcpt8, Mdn1, Med13l, Mef2c, Mfge8, Mgst1, Mif4gd, Milr1, Mmgt2, Mocos, Mogat2, Morc3, Mospd1, Mpo,
Mrap, Mrc1, Mrpl23, Mrpl35, Mrps5, Ms4a6d, Ms4a7, Msrb1, Psap, Mtmr14, Mtnap1, Mtpap, Mtus1, Myadm, Myb, Myo1g, Myo6, N4bp2l1, Nap1l1, Napsa, Narf, Nav1, Ncbp1, Nceh1, Ncf4,
Ncor1, Ndor1, Nedd9, Nfe2l2, Ngp, Nherf1, Nhlrc2, Niban2, Nicn1, Nicol1, Noct, Nop2, Nop58, Nostrin, Notch4, Npc2, Nphs2, Nrap, Nrm, Nrp1, Nrros, Nusap1, Nxn, Nxt2, Oas1g,
Oas2, Oat, Odc1, Ogt, Olfml2b, Or1ak2, Or52m2, Osbpl2, Osbpl6, Osm, P2rx1, P2ry13, P2ry14, P2ry6, P4hb, Pa2g4, Papss1, Parl, Pbk, Pced1a, Pcif1, Pcsk4, Pdcd2l, Pdlim4, Per2,
Pglyrp1, Phf5a, Phlpp1, Phtf2, Pik3cb, Pip4p2, Pira11, Pira4, Pja2, Pklr, Pla2g12a, Plac8, Plcb2, Plekha1, Plekha2, Plekha4, Plekhg3, Plod3, Plp2, Plpp1, Plxnc1, Pml, Pnkd, Polr1a, Polr1e,
Pop5, Pparg, Prcp, Prdx5, Prg2, Prkar2b, Prkcb, Prmt3, Prmt5, Prmt7, Prtn3, Psen1, Psmb10, Psmb9, Psmc2, Psmd13, Psme1, Pstpip1, Ptpn18, Ptpn6, Ptpre, Lars1, Pxylp1, Rab11fip5, Rab31,
Rab32, Rab3d, Rab3gap2, Ralgps2, Ramp1, Rars1, Rassf3, Rassf5, Rbm18, Rcsd1, Rdh12, Rell1, Rep15, Reps1, Retreg1, Rgl1, Rassf4, Rnase4, Rnf13, Rnpep, Rpl23, Rpl29, Rpl3l, Rrp9, Rsad2,
Ryk, S100a11, S100a8, S100a9, Samsn1, Sap30, Sat1, Satb1, Saxo6, Scamp5, Scd1, Scin, Sdcbp, Sec14l2, Selenop, Sell, Selplg, Sema4a, Serbp1, Serp1, Serpinb1a, Sertad1, Sertad3, Setmar, Sf3b3, Sap130,
Sgo1, Spp1, Sh3bgrl, Sh3bgrl3, Sh3bp2, Sh3kbp1, Shisa5, Sirpa, Slc11a1, Slc14a1, Slc1a4, Slc25a1, Slc25a20, Slc25a33, Slc25a45, Slc30a1, Slc35d3, Slc46a3, Slc68a1, Slc6a6, Slc7a11, Lat2, Slc8b1, Slfn1, Slpi,
Smad6, Smg7, Smim14, Smox, Smpdl3a, Snrnp35, Snx10, Soat1, Sorl1, Spatc1, Sphk2, Spsb4, Sptb, Sqor, Srgn, Ssbp2, St8sia4, Stard10, Stfa1, Stfa2, Stk11ip, Stt3a, Stx7, Sun2, Sypl1,
Syt11, Tab2, Tacstd2, Tax1bp3, Tbc1d10c, Tcirg1, TCTE3, Tecta, Tgfbi, Timm10, Timp2, Tle4, Tlr13, Tlr7, Tm6sf1, Tmbim6, Tmem106a, Tmem229b, Tmem50b, Tmem86a, Tmsb10, Tnfaip8l2, Tnfrsf13c, Tnfrsf1a, Tnrc6a,
Tor3a, Tpd52, Tpi1, Traf6, Trafd1, Trem2, Trex1, Trf, Trib3, Trim30d, Trim33, Trmt10a, Trp53inp1, Tsen2, Tspoap1, Tsr3, Ttyh2, Tulp4, Txnl4a, Tyrobp, Ube2l6, Ubn2, Ubr5, Uck2, Ufsp2,
Unc93b1, Ush1c, Uspl1, Vac14, Vim, Vldlr, Vmp1, Vps35l, Vps37b, Vps41, Wars1, Wfdc17, Wfdc21, Wnt2, Xpa, Ylpm1, Zbtb2, Zc3h12d, Zc3h18, Zc3h6, Zfhx2, Zfp236, Zfp36l1, Zfp397, Zfp451,
Zfp608, Zfp672, Zfp91, Zmat3, Zmynd11

Gene set: myc 20940306 e13dot5 erythroblast purified from liver gof mouse gpl6885 gse18558
Study: GSE18558
